Organism: Homo sapiens
Source: Enrichr library LINCS L1000 Chem Pert Consensus Sigs
Set type: genes differentially expressed after treatment with a drug or compound
Resource: https://maayanlab.cloud/sigcom-lincs/#/Download

Up-regulated or higher (245):
ADGRF5 AGT ALOX5 AMMECR1 AMOTL2 ANKRD6 ANXA6 ARG2 ARHGAP29 ARHGDIB ARL2BP ARL5A ARMCX1 ARMCX2 ATP6V1B1 ATP6V1D ATP6V1G1 BCHE BEX4 C2CD2 CAMKK2 CAPN2 CAPZA2 CASP10 CAST
CCN1 CCND2 CCR2 CD200 CD34 CDC7 CDS1 CFB CFI CHRDL1 CLDN10 CLDN16 CLDN4 CLUH CNN3 COL10A1 COX7A2 CP CPB1 CSGALNACT1 CST6 CXCL1 CXCL14 CXCL8 CYCS
CYTIP DEFB1 DNAJA3 DNTT DPEP2 DPM3 DUOX2 DUSP5 ECHDC2 ECHDC3 ECI1 EFHD1 ENC1 ENPEP EPHA4 ESR1 EVI2A EZR FAM171A1 FBXO11 FJX1 FKBP11 GALNT11 GIMAP4 GIMAP6
GLDC GMFG GNAS GTPBP8 GUCY1A1 GUCY1B1 HAT1 HERC5 HNMT HOMER3 HS3ST1 ID4 IFI16 IFI44 IFI44L IFI6 IFIT1 IFT122 IGFBP1 INAVA INHBB ISCU ITGA4 ITGB7 JCHAIN
JUND KAZN KCNJ16 KCNS3 KIF14 KIF20A KLF2 KLF6 KLHL3 KLK5 KLK6 KLK7 KLK8 KRT19 LAMC1 LCN2 LIMCH1 LPAR6 LRRC15 LSM5 LXN LY6D LYPD1 LYPD3 LYPLA1
MANSC1 MCUB MEF2C MELK METTL5 METTL8 MFNG MIS18BP1 MMP11 MMP7 MRPL33 MRPS2 MSLN MTA1 MUC16 MUC4 MX1 N4BP2L2 NCAM1 NDN NDUFA1 NDUFA3 NDUFA6 NDUFB6 NDUFS1
NDUFS4 NFAT5 NFATC3 NID2 NME4 NMU NPTX2 NPY1R NXN OAS1 OAS2 P4HTM PAEP PALMD PDGFRA PDZK1IP1 PGAM1 PGGHG PHYH PIEZO1 PLAAT3 PLAC8 PLAT PLK2 PLSCR4
PNKP POLR1D PRKCB PROM1 PTP4A3 PTX3 PWP1 QPCT RARRES2 RBKS RBP1 RBPMS RCBTB2 RGCC RHOB RNASE6 RND3 RNF144A RPS6KA5 RRM2 RSAD2 S100A12 S100A2 S100A6 S100A7
S100A8 S100A9 SCD5 SELL SKI SLC16A5 SLC25A13 SMAD1 SMARCC2 SMURF2 SNRPG SORBS2 SOWAHC SP3 SPON1 SPRY1 SPTBN2 ST3GAL6 ST6GALNAC5 STAP1 STK10 TACSTD2 TBCA TBL1X TDO2
TFAM TFAP2C TFPI2 THBS2 TIMM17A TNFSF10 TRIP6 TSPAN12 UCKL1 VAMP8 VCAN VPS28 WASL WWC1 XAF1 ZBTB38 ZDHHC11 ZDHHC6 ZNF148 ZNF83

Down-regulated or lower (244):
CD44, SOCS1, AKR1A1, SIRPA, NDRG1, GBP2, SLC3A2, FBXO21, KLHL21, HACD2, AP2B1, FCER1G, FKBP5, MME, IL1R2, BCL2A1, ATP6AP1, TRAM1, GBP1, DNAJB2, MT1G, REG1A, CDKN1A, MYH11, CHI3L1,
CFD, F3, CMAS, SMAD4, MMP12, CA2, HSD11B1, C1QB, MT1F, STOM, LTBP1, VAT1, MT1E, INSIG2, RCAN1, HMOX1, IL1R1, CCL18, ZFP36L2, SEL1L3, OFD1, IGFBP5, ROBO1, GZMB, CTSZ,
TSC22D3, C1QA, KDSR, TALDO1, MYLK, FTH1, TNS3, PRDX6, MALL, OSBPL1A, IFI30, ICAM1, ATP2A3, CALB1, XK, MT1H, CXCL13, IFNGR1, CSTA, NTRK2, CTSE, DST, TP53I3, TOX, PSAP,
IGFBP2, SERPINB5, CALCA, PEX11A, KCTD12, PEX5, GPX2, SYBU, ENPP2, LRP12, SLC16A1, ALDH5A1, IL15, ALCAM, P4HA2, PRKCZ, AZIN1, BAG3, SYNGR3, PGD, PRELP, TFF3, PUF60, SPIB, LPAR1,
BZW2, GRN, ADO, FCGRT, PDXDC1, IGFBP6, SLC9D1, ADAMDEC1, GLUL, MEIS1, RABAC1, GSTM3, TP63, PRSS3, BMP2, SMCO4, PRPS2, POPDC3, SCML1, ACAT2, NEFM, CACNA2D2, PDCD4, SUSD6, TPM2,
APOD, CDH17, TXNRD1, CST3, CADM1, LGALS4, TNNC1, ST14, DCXR, PALLD, STIP1, GPNMB, CHAC1, NR3C1, CXCL10, ACTG2, BASP1, PFN2, GSN, MT1X, FBN2, CAB39, TMEM47, PRDX1, FLNA,
YIPF5, CD9, COL4A5, SLC35E3, CD164, GOLT1B, PKM, SRC, VAMP1, HCK, LHFPL2, DDIT4, SLA, WDR7, TIGAR, CYFIP1, ZBTB16, CXCL9, SFTPA2, SLC30A5, MNAT1, TSPYL5, ADM, TUBB, AOPEP,
LGALS3BP, SPOCK1, AREG, SLC39A4, SNAI2, MT1M, CEP170, AHNAK2, CD163, SERPINA1, PGC, EXOSC4, STMN2, PRF1, MT1HL1, FABP5, SPRY2, CYP27B1, TMEM164, MAOB, SLC7A1, HSD17B4, SLC7A11, TSPAN8, ATP6V1H,
ALDH1A1, RGS13, SEMA3C, CSF2RB, SLC39A8, RAB2A, ABCC1, ANPEP, TSG101, ACOT7, CAPN6, TAP1, GMDS, KLF5, SLC31A2, CAMK2N1, AGR2, ABHD2, IDO1, WIF1, PIR, DKK2, VDAC1, DPYSL2, MT2A,
PDE4DIP, CYBA, CAPG, MAB21L2, DSE, LCP1, FOXD1, A2M, PRR15L, IRS2, CDH1, ADGRE5, HSPA2, ASPH, ANXA5, SERPINF1, IDE, LYZ, HOXB6

Set: Benzonatate
